Gene list: Ptchd1 Excitatory Synaptic Dysfunctions GSE80312 1
Species: Mus musculus
Database: Enrichr library RNAseq Automatic GEO Signatures Mouse
Study: GSE80312
Set type: genes differentially expressed between conditions of a GEO RNA-seq study

Up-regulated or higher (250):
Abcg4, AC152063.15, AC168977.1, Adcy8, Adgra1, Adgrg1, Ago2, Aim2, Anapc10, Ank3, Ankrd13b, Apba1, Arid1a, Ark2c, Asb16, Atat1, Atn1, Atp1a3, Atp1b2, Atp2b2, Atp6v0c, Atxn2, Atxn2l, BC048546, Bcl11a,
Bcorl1, Begain, Bicra, Brca2, Bsn, Cacna1a, Cacna1b, Cacna1i, Cacng2, Cacng3, Cadm3, Casc3, Cbfa2t3, Cd44, Cdh4, Cdh6, Cdk11b, Celf5, Celsr2, Cenpi, Cep170b, Chrna4, Clip3, Cnot3, Cntn5,
Cntnap5a, Coro2b, Csmd1, Csmd2, Cyfip2, Dctn1, Cit, Disp2, Dlg4, Dlgap4, Dnm1, Dnm3, Dok6, Dscam, Dscaml1, Dvl3, Egr1, Egr3, Eif3b, Elfn2, Esyt3, Fam124a, Fam219a, Fam229b, Farp1,
Flrt1, Fmnl1, Frmpd3, Fry, G430049J08Rik, Gabbr2, Gal3st3, Gfra2, Gje1, Gm10052, Gm10293, Gm10563, Gm11346, Gm12346, Gm12693, Gm14020, Gm14239, Gm14654, Gm15387, Gm16580, Gm21182, Gm28539, Gm2991, Gm4202, GM42742,
Gm5446, Gm6161, Gm7895, Gm9761, Gng3, Grip2, Hectd4, Hivep3, Hmga1, Hmmr, Hs3st2, Hs6st3, Htr3b, Igsf9b, Impdh1, Ina, Iqsec2, Iqsec3, Kcnb1, Kcnt1, Kif21b, Kmt2a, Kmt2b, Kmt2d, Ksr2, Ldb1,
Lgi2, Lhfpl4, Limk1, Lingo1, Lmtk3, Lrrc8c, Map1a, Map1b, Map3k9, Mapre3, Mast1, Mast2, Mdh2, Mrpl45, Mtss2, Mylk4, Nav1, Ncor2, Nectin1, Nefm, Nomo1, Nos1, Nova2, Npas2, Npas4,
Nr1d1, Nrxn2, Nutf2-ps2, Or10h5, Palm, Panx2, Pcbp1, Pcdh1, Pclo, Pcnx2, Pde4a, Phyhip, Pianp, Pias4, Plppr2, Ppargc1b, Prdm2, Prr12, Prrc2a, Prrc2b, Prrc2c, Prrt2, Ptms, R3hdm2, R3hdm4,
Rab11b, Rab11fip3, Rbfox3, Rhox8, Rnasek, Rnf157, Rpl19-ps11, Rpl30-ps9, Rps15a-ps6, Rtl9, Rtn1, Runx1t1, Scaf1, Sema4b, Sez6l, Sez6l2, Sap130, Shank1, Shank2, Shank3, Shc3, Shisa7, Slc9a1, Slx4, Smarca2,
Smarcc1, Sncb, Sobp, Spen, Spock2, Srcap, Srcin1, Srgap1, Srgap3, Srrm2, Srrm4, Stau1, Stx1b, Stxbp1, Sufu, Sympk, Syn1, Syngap1, Synpo, Tada3, Tcirg1, Tfap2a, Tm9sf4, Tnfrsf11a, Trim62,
Tspan7, Ttbk1, Ttll1, Tubb4a, Ubap2, Ube4b, Ulk1, Unc5a, Usp13, Usp17la, Vamp2, Vegfb, Vwa5b2, Wdfy3, Wnk2, Ywhag, Zbed6, Zc3h13, Zfhx2, Zfp385a, Zfp609, Zfp703, Zmiz1, Zmiz2

Down-regulated or lower (250):
2810025M15Rik Abca8a Abhd17b Abracl Acadvl Acyp1 Amd1 Amfr Ap1s2 Apoo Arfip1 Arl4a Arl6ip1 Asah1 Atp5f1e Atp5mc3 Atp5me Atp5mg Atp6ap2 Atp6v1g1 AU041133 BC003965 Bet1 Bloc1s4 Bphl
C1d C1galt1c1 Ca2 Casd1 Cbx3 Ccng1 Cept1 Cetn2 Chchd2 Chmp5 Chordc1 Clxn Cnbp Cog5 Commd8 Cops9 Cox5a Cpne1 Cpne3 Cpq Ctnnb1 Ctsc Ctss Dars1 Dazl
Dctn3 Ddx3y Derl1 Dnajc24 Dnajc3 Dstn Dusp6 Dynlt3 E2f5 Ech1 Eef1b2 Efemp1 Ephx2 Fbxl4 Fgl2 Fkbp14 Fkbp9 Fnta Fpgt Gemin6 Get1 Glo1 Glrx3 Gm10053 Gm10145
Gm13981 Gm14388 Gm14418 GM20721 Gm2974 Gm3436 Gm43110 Gm8186 Gnai3 Gng10 Golph3 H1f2 H2-T13 H2ac4 H2az1 H2bc4 H2bc6 H3c10 H3f3a Hccs Hnmt Hvcn1 Idh1 Ifi27 Immp1l
Klf13 Kpna4 Lbhd1 Lemd3 Leprot Lhfpl2 Lin7c Lpar1 Lsm7 Magt1 MARC2 Matn2 Mcfd2 Mettl21a Mfsd1 Mlc1 Mmut Mrpl27 Mrpl51 Mrps16 mt-Atp8 Mtfr1 Mtln Mtx2 Ncapd2
Ndufa1 Ndufa12 Ndufa13 Ndufa2 Ndufc1 Ndufc2 Ndufs1 Ndufs3 Ngly1 Nup62cl Oat Oaz2 Ocln Ogn Id3 Ormdl3 Pagr1a Pcmt1 Pcna Pdcd2l Pdcd5 Pdia4 Pex7 Pla2g4a Plekhf2
Pole4 Pp2d1 Prdx1 Prdx4 Psma2 Psma5 Ptchd1 Ptges3 Rab33b Ran Ranbp3l Rdh10 Rer1 Rnf225 Rnft1 Rpl13 Rpl13a Rpl17 Rpl19 Rpl22l1 Rpl27-ps3 Rpl30 Rpl36a Rpl37 Rpl37a
Rpl39 Rpl39-ps1 Rpl5 Rpl7 Rpl7a Rpl9 Rps12-ps3 Rps13 Rps19 Rps2-ps10 Rps27 Rps28 Rps3 Rps9 Rras2 Sar1a Sar1b Sccpdh Sdcbp Sdhd Serp1 Sgk3 Sgpp1 Slc12a2 Slc16a1
Slc25a33 Slc33a1 Slc39a1 Slc47a1 Slc5a3 Slirp Smpdl3a Snhg16 Snrpd1 Snx6 Srp14 Srp9 Srsf10 Srsf3 Srsf5 Rp2 Stxbp3 Taf13 Tasp1 Tbca Tcea1 Timcc Timm23 Tmeff1 Tmem14a
Tmem168 Tmem237 Tmem64 Tmx1 Tomm7 Trappc3 Trappc4 Trim21 Trim35 Trpc6 Ugp2 Ugt8a Unc50 Utp18 Vbp1 Wtap Yipf4 Yme1l1 Zfand6 Zfp54 Zfp784 Zfp873 Zfp931 Zfp984 Zfp991
